Organism: Mus musculus
Source: Enrichr library RNAseq Automatic GEO Signatures Mouse
Set type: genes differentially expressed between conditions of a GEO RNA-seq study

Up-regulated or higher (250):
Xlr, Adora2a, Snrnp27, Cacybp, Rpl31-ps8, Gm12346, GM10800, Rsl1d1, Gm9027, Cox4i2, Ipo5, Rex2, Ier3, Mup19, GM20425, Mup7, Pcdh12, Mtap, Endou, Il16, Gm28661, Mrpl23-ps1, C3, Gm10163, Gm14434,
Kng1, mt-Nd1, Cdk10, Tvp23b, Cyp1a1, Sgk3, Hspd1, Pdcd2, Myoz2, Ccdc117, Pcp4l1, Il10rb, Gm2244, Exoc3, Apoa2, Selenbp1, Lpcat1, Ruvbl2, Rassf9, Hsph1, Gc, Arl15, Dhrs3, Cd274, Nepn,
Hba-a1, Hspa8, Tagln, Phb1, Mup20, GM28048, Anp32a, Spcs2, Tgfb2, Sncg, Mrps6, Csprs, Nyx, Slc25a15, Gm14305, Fkbp3, Gm9797, Ckb, Hbb-bt, Tspan4, Dcps, Mtif3, Rrp9, Fgb, Tiam1,
Znhit6, Gm21596, Hal, Tm2d3, Krr1, Kif5c, Timcc, Gm6863, Gm29216, Zfp763, Rita1, Trmt10c, Smim20, Nsun5, Apoa1, Trim34b, Hbb-bs, GM10721, Scd1, Gm6685, Gm4767, Cxcl2, Rrp8, Psmb10, Fam72a,
Cygb, Alpl, Id2, Esm1, Csrp3, Hspb1, Psme2, Hnrnpc, Crcp, Dnajb1, Klhl6, Mrps31, Tnfsf12, Gm6565, Myl2, Hspa1a, Acta2, Tmx2, Gm16077, Akr1c19, Xaf1, H2bc21, Ftsj3, Fga, P4ha1,
Snrnp25, Cadm1, Adk, Hspe1, GM42742, Cyp2e1, Lipo2, Tlcd2, Gstp1, Mup10, Fkbp4, Maoa, Mgme1, Hsp90aa1, Akap6, Cxcl1, Prkdc, Apol10b, Aspa, Gpatch4, Tpst1, Myl9, Ift20, mt-Nd3, 2310057M21Rik,
Smad9, Dynll1, Itgb5, Ndufv3, Rsl24d1, Spidr, Rpl10-ps3, Ca3, Rbpj-ps3, Eif4ebp3, St3gal6, Gm13453, Gm6505, Tfrc, Rnf227, Atg9b, Prdm1, Mill2, Gm8172, Eif5al3-ps, Wdr75, Cyp4v3, Gimap9, Ccrl2, Ces1d,
Exph5, Stip1, Ahsa1, Anxa11, Rps27, Ttr, Fmo5, Mettl18, Mup11, Ndufaf8, Ntf3, Stox1, mt-Atp6, Nop16, Gm7609, Snrpd3, Gm10277, Chordc1, Mup14, Nup43, Acaa1b, Psmb9, Lias, Klra9, Lpar6,
mt-Nd2, Efna1, Alas2, Akap5, Gm26920, B4galnt2, Hmgcs2, Gm20481, Rfc4, Actc1, Slc16a1, Pcdhga1, Mup1, Kifap3, St6galnac2, Pde1a, Dnaja1, Hba-a2, Banp, Gm15542, Wdr36, Clec2d, Apob, Rpl14-ps1, Nle1,
St13, Ifi208, Oat, Ndufc1, Rpp14, Eci1, Actn2, Mat1a, Toe1, Alox12, Mrpl40, mt-Co3, Alb, Mtrnr2l7, Spcs3, Trappc5, Nmi, Tlr2, Serpina1b, Ppan, Vamp8, Plac9, Pin4-ps, Lsm7, Cps1

Down-regulated or lower (250):
9330151L19Rik, Abca1, Abcc10, Adamts2, Adamts4, Adgra2, Agfg2, Ahnak2, Amigo2, Angptl4, Ankrd52, Anln, Apln, Arhgap11a, Armcx4, Asb18, Aspm, Atosb, Bax, BC024978, Bhlhe40, Bicra, Bub1, C1qtnf1, Capg,
Ccna2, Ccnb1, Ccnb2, Ccng1, Cdc20, Cdc42bpg, Cdk1, Cdk2, Cdk2ap1rt, Cdkn1a, Cemip2, Cenpf, Cep164, Cep250, Cep55, Cfh, Chaf1a, Ckap2, Clca2, Clec1b, Clec9a, Col5a2, Colec12, Coro6, Cpe,
Cracdl, Creb3l1, Csrnp1, Cyp1b1, D630045J12Rik, Dennd1b, Dglucy, Cit, Dscc1, Dusp8, Dvl3, Dynlt1-ps1, Dyrk1b, Dzip3, E2f1, E2f7, Eda2r, Efna4, Egr3, Eln, Evi5l, Fam107a, Fam222b, Fancd2, Fbln5,
Fbxw5, Fhip2b, Fignl2, Fkbp14, Fkbp5, Fosl2, Foxc1, Foxm1, Foxo3, Ftl1-ps1, Gan, Gdf15, Gen1, Gm10273, Gm10406, Gm10778, Gm14308, Gm20605, Gm20683, Gm3095, Gm43540, Gm45140, Gm7645, Gm8237, Gpr17,
Gprc5a, Gprc5b, Gtse1, Hdc, Hipk2, Hmga1b, Hmgb3, Hnrnpa0, Igfbp5, Iqgap3, Irf2bp2, Irf5, Irf8, Itgb3, Jade2, Kctd11, Kif11, Kif18b, Kif22, Kif23, Knstrn, Kpna2-ps, Lamc1, Lpin2, Lpin3,
Lrp11, Lrrc45, Ltc4s, Maml3, Mapkbp1, Mast2, Mdm2, Med12, Med15, Med16, Mgat4a, Mgat4b, Micall1, Mis18bp1, Mki67, Mlxip, Mocs1, Mtss2, Mybl2, Myo5a, Myo7a, Nav2, Ncapg, Nek2, Nemp1,
Nid2, Nmnat2, Arc, Npr3, Nprl3, Nr4a1, Nr4a2, Nudt8, Nus1, Nusap1, Paox, Pbxip1, Pcdhgb8, Pcnt, Pde12, Peg3, Per1, Per2, Phlda3, Pimreg, Pla2g6, Plagl1, Plekhh2, Plk1, Plk3,
Ppl, Ppp1r13l, Ppp4r1l-ps, Prkcg, Proser1, Prrg3, Prrt4, Prss23, Qsox1, Racgap1, RP23-325D10.3, RP24-560O24.2, Rtl8a, Rtl8b, Rtl9, Sdk2, Sesn2, Shroom2, Sik1, Slc10a6, Slc19a2, Slc2a9, Slc36a1, Slc45a3, Slc7a5,
Slc9a1, Slco2a1, Slfn8, Slfn9, Smc4, Smoc1, Sowahc, Spaca6, Spsb1, Srgap1, Stc1, Szt2, Tacc3, Tamalin, Tarbp1, Tk1, Tmc8, Tmem252, Tmem254, Tob2, Top2a, Tprn, Tpx2, Trim11, Trim59,
Trp53, Trp53inp1, Trpv4, Tsc2, Ttc39c, Ttc9, Ttyh3, Tuba1c, Uchl1, Ucp2, Ulk1, Unc45b, Usp43, Vangl2, Vim, Xlr3b, Zbtb10, Zfhx2, Zfp219, Zfp319, Zfp512b, Zfp82, Zmat3, Zswim8, Zxda

Gene list: Protective P53 Vascular Malignancy GSE124760 1
Study: GSE124760
